# Perturb_9699_KO_RNASEH2B_SRP355094

Organism: Homo sapiens
Source: Harmonizome dataset PerturbAtlas Signatures of Differentially Expressed Genes for Gene Perturbations
Set type: gene perturbation
Association: gene-gene perturbation associations by differential expression of gene A following perturbation of gene B
Measurement: gene expression by RNA-seq

KO perturbation targeting RNASEH2B in iPSC-derived neurons cell line (Study accession: SRP355094) (PerturbAtlas)

Increased expression (100):
CAMK2N1, OLFM1, CHGA, CHGB, TUBB4A, GABBR2, HES6, PDIA2, CELF4, ROBO1, SEPTIN3, SNAP25, VAMP2, GNAO1, KIF1A, PGM2L1, IRX2, CNTN2, EPHB1, PBX3, GRIN2D, NOVA1, FST, PHYHIPL, SPOCK2,
SOX2, FGFBP3, PCSK1N, DLK1, ZBTB20, SYT13, SYT11, KCND3, ASPNAT, STMN2, KCNQ2, CNTFR, TUBB2B, ADGRB1, ADCYAP1R1, DNAJC6, TMEM59L, ELAVL4, ELAVL2, PTPRN, PAK3, CBLN1, ADGRG1, C1QL4, LINGO1,
SLC17A6, NRCAM, TMEM178B, MAP2, MAPT, RELN, ENO2, FBXO41, PCDH17, PKIA, CCDC184, CD24, DCC, TRIM9, SYT5, SYP, VGF, LMX1B, MEIS2, MEIS1, FAIM2, RTN1, EEF1A2, CALY, STUM,
MAB21L1, CDH8, FBLL1, SCN3B, STOX2, KIF26B, NPAS3, SEZ6L2, FGF13, REEP1, MAPK8IP1, NSG2, CSPG5, GNG4, NEGR1, CAMK2B, KIF21A, RIMS3, GRIN1, PSD, PEG10, TFAP2B, BAIAP3, EDNRB, PTPN5

Decreased expression (100):
- ST8SIA6 (ST8 alpha-N-acetyl-neuraminide alpha-2,8-sialyltransferase 6)
- SKOR2 (SKI family transcriptional corepressor 2)
- PDZD2 (PDZ domain containing 2)
- P4HA2 (prolyl 4-hydroxylase subunit alpha 2)
- PPP1R1B (protein phosphatase 1 regulatory inhibitor subunit 1B)
- TBX15 (T-box transcription factor 15)
- PDLIM1 (PDZ and LIM domain 1)
- EPAS1 (endothelial PAS domain protein 1)
- STING1 (stimulator of interferon response cGAMP interactor 1)
- SLC26A2 (solute carrier family 26 member 2)
- CDH1 (cadherin 1)
- PAX8 (paired box 8)
- COL8A2 (collagen type VIII alpha 2 chain)
- LDLRAP1 (low density lipoprotein receptor adaptor protein 1)
- TMC6 (transmembrane channel like 6)
- BMP4 (bone morphogenetic protein 4)
- ABI3BP (ABI family member 3 binding protein)
- LATS2 (large tumor suppressor kinase 2)
- TGFBR2 (transforming growth factor beta receptor 2)
- PERP (p53 apoptosis effector related to PMP22)
- ARSI (arylsulfatase family member I)
- TNFAIP6 (TNF alpha induced protein 6)
- CA8 (carbonic anhydrase 8 (inactive))
- MFAP5 (microfibril associated protein 5)
- ZNF503 (zinc finger protein 503)
- CARD10 (caspase recruitment domain family member 10)
- C1QTNF1 (C1q and TNF related 1)
- CDKN2A (cyclin dependent kinase inhibitor 2A)
- KDR (kinase insert domain receptor)
- EMILIN2 (elastin microfibril interfacer 2)
- FOXC2 (forkhead box C2)
- ADGRG2 (adhesion G protein-coupled receptor G2)
- ALX4 (ALX homeobox 4)
- COL24A1 (collagen type XXIV alpha 1 chain)
- GRAMD2B (GRAM domain containing 2B)
- MAN1C1 (mannosidase alpha class 1C member 1)
- HAPLN3 (hyaluronan and proteoglycan link protein 3)
- ZIC3 (Zic family zinc finger 3)
- MEOX2 (mesenchyme homeobox 2)
- KDELR3 (KDEL endoplasmic reticulum protein retention receptor 3)
- WIPI1 (WD repeat domain, phosphoinositide interacting 1)
- INHBA (inhibin subunit beta A)
- COL20A1 (collagen type XX alpha 1 chain)
- ELF4 (E74 like ETS transcription factor 4)
- SIX4 (SIX homeobox 4)
- SRPX2 (sushi repeat containing protein X-linked 2)
- MICAL2 (microtubule associated monooxygenase, calponin and LIM domain containing 2)
- CLEC3B (C-type lectin domain family 3 member B)
- ANXA11 (annexin A11)
- GBP1 (guanylate binding protein 1)
- FHOD1 (formin homology 2 domain containing 1)
- DIAPH3 (diaphanous related formin 3)
- CPA4 (carboxypeptidase A4)
- OLFML1 (olfactomedin like 1)
- KLF4 (KLF transcription factor 4)
- KLF2 (KLF transcription factor 2)
- AHR (aryl hydrocarbon receptor)
- EVA1A (eva-1 homolog A, regulator of programmed cell death)
- TNXB (tenascin XB)
- SYNC (syncoilin, intermediate filament protein)
- SMAD6 (SMAD family member 6)
- TMBIM1 (transmembrane BAX inhibitor motif containing 1)
- THBD (thrombomodulin)
- DSP (desmoplakin)
- KCNA1 (potassium voltage-gated channel subfamily A member 1)
- MRGPRF (MAS related GPR family member F)
- CLMP (CXADR like cell adhesion molecule)
- ERG (ETS transcription factor ERG)
- PLAC9 (placenta associated 9)
- STRA6 (signaling receptor and transporter of retinol STRA6)
- DOCK5 (dedicator of cytokinesis 5)
- PPIC (peptidylprolyl isomerase C)
- KIAA1217 (KIAA1217)
- CALB1 (calbindin 1)
- KCNK6 (potassium two pore domain channel subfamily K member 6)
- SULF1 (sulfatase 1)
- GXYLT2 (glucoside xylosyltransferase 2)
- ETS1 (ETS proto-oncogene 1, transcription factor)
- AQP1 (aquaporin 1 (Colton blood group))
- TK1 (thymidine kinase 1)
- ACAN (aggrecan)
- WNT9A (Wnt family member 9A)
- TNMD (tenomodulin)
- ANPEP (alanyl aminopeptidase, membrane)
- LMCD1 (LIM and cysteine rich domains 1)
- SELENBP1 (selenium binding protein 1)
- SLITRK6 (SLIT and NTRK like family member 6)
- PRRX2 (paired related homeobox 2)
- CDC50B (cell division cycle 50 P4-ATPase accessory subunit B)
- ITGBL1 (integrin subunit beta like 1)
- MATN3 (matrilin 3)
- RECK (reversion inducing cysteine rich protein with kazal motifs)
- COL11A2 (collagen type XI alpha 2 chain)
- OMD (osteomodulin)
- ROR2 (ROR family WNT receptor 2)
- ROR1 (ROR family WNT receptor 1)
- PDGFRL (platelet derived growth factor receptor like)
- RAB3IL1 (RAB3A interacting protein like 1)
- FZD8 (frizzled class receptor 8)
- EN1 (engrailed homeobox 1)
